# CRCGN011_HEPG2_24H:F21

Organism: Homo sapiens
Source: Harmonizome dataset Carcinogenome Chemical Perturbation Carcinogenicity Signatures
Set type: small molecule perturbation
Association: gene-small molecule perturbation associations by differential expression of gene following small molecule perturbation
Measurement: gene expression by L1000 assay

prednisolone 9.9 um perturbation at 24 h in HEPG2 (Carcinogenome)

Increased expression (37):
- PPARG (peroxisome proliferator activated receptor gamma)
- UBQLN2 (ubiquilin 2)
- E2F2 (E2F transcription factor 2)
- ADRB2 (adrenoceptor beta 2)
- SLC25A14 (solute carrier family 25 member 14)
- MAMLD1 (mastermind like domain containing 1)
- STIMATE (STIM activating enhancer)
- CXCL2 (C-X-C motif chemokine ligand 2)
- LSR (lipolysis stimulated lipoprotein receptor)
- MAP7 (microtubule associated protein 7)
- ATP11B (ATPase phospholipid transporting 11B (putative))
- CASP10 (caspase 10)
- IDE (insulin degrading enzyme)
- PIM2 (Pim-2 proto-oncogene, serine/threonine kinase)
- GATA3 (GATA binding protein 3)
- NFKBIA (NFKB inhibitor alpha)
- GCH1 (GTP cyclohydrolase 1)
- DDIT4 (DNA damage inducible transcript 4)
- SSBP2 (single stranded DNA binding protein 2)
- EXOSC4 (exosome component 4)
- HLA-DRA (major histocompatibility complex, class II, DR alpha)
- RNF167 (ring finger protein 167)
- KCNA3 (potassium voltage-gated channel subfamily A member 3)
- LCN2 (lipocalin 2)
- DYNLT3 (dynein light chain Tctex-type 3)
- MTERF3 (mitochondrial transcription termination factor 3)
- CCNA1 (cyclin A1)
- MRM1 (mitochondrial rRNA methyltransferase 1)
- PEF1 (penta-EF-hand domain containing 1)
- PPIC (peptidylprolyl isomerase C)
- TENT5C (terminal nucleotidyltransferase 5C)
- CITED1 (Cbp/p300 interacting transactivator with ED-rich tail 1)
- NSDHL (NAD(P) dependent 3-beta-hydroxysteroid dehydrogenase NSDHL)
- CYCS (cytochrome c, somatic)
- IKZF1 (IKAROS family zinc finger 1)
- STS (steroid sulfatase)
- GATA2 (GATA binding protein 2)

Decreased expression (40):
TRIB3, CCNB2, MTHFD2, ADI1, POLR2I, FABP5, GDF15, LDHD, CASP7, PPP2R3C, KDM3A, MRPS2, NGRN, CPSF4, ZMIZ1, IPO13, TBCB, GNAS, MAPK13, PIK3R4, SLC35F2, LSM5, COX6B1, NRIP1, OXA1L,
GTF2IRD1, CAPNS1, ITGB1BP1, SELENOW, PENK, CIB1, PFDN1, RBMX, ZNF32, NDUFS4, APLP1, NMRK2, TRIM39-RPP21, POMZP3, PCOLCE2
